# NOTCH1 Reactivation  (WASHOUT - 4 Hours) human GSE29544 sample 2572

Organism: Homo sapiens
Source: Enrichr library Gene Perturbations from GEO
Set type: genes differentially expressed after knockdown, knockout, mutation or overexpression of the named gene
Resource: http://www.ncbi.nlm.nih.gov/geo/

Up-regulated or higher (267):
NHEJ1, LOC100506870, ARL5B, TWNK, ZFP69B, RGS2, ZSCAN26, LOC90784, USP54, FXYD2, SCO2, HEY1, DUS3L, SLCO4A1, HSPA6, APCDD1, ALKBH2, ZNF202, ZFP30, ENDOG, ARL13B, ZNF225, KLHL2, HSPA1B, GADD45B,
DDX31, EIF4EBP3, INTS5, ZNF420, PCBP3, BYSL, PCGF5, ARHGEF3, ZBTB6, ZFP69, ATP6V0A4, NABP1, NUDT9P1, ZNF615, HES4, MEST, GLB1L2, ZBED8, ZSWIM3, SERTAD1, FOSB, ZNF268, ZNF593, BMP4, TYSND1,
MED24, METTL1, LOC101929241, ZNF780A, NLE1, TMEM185B, KCTD12, MIR155HG, ULBP2, ZNF267, ZSCAN4, LOC100130468, PUDP, ZSCAN22, HSPA1A, SERPINH1, DTX3L, CAPN10-DT, KTI12, DENND2D, FSCN1, DEDD2, OXSM, ZNF256, RSRP1,
ZNF823, ZNF547, PEX12, MTFP1, DTX1, WDR74, FRAT2, ITPRIPL1, C2orf42, ATP6AP1L, LRIG3, AIRIM, TRIM9, ZNF12, IRX5, AJAP1, DNAJB9, TMEM158, LOC100128737, SLC30A1, DUSP5, MCAT, ZNF571, MOK, ZNF263,
FPGS, RFESD, LOC730202, NAGK, PUS3, DNAAF2, RIMBP3C, FLJ44896, ZNF691, RITA1, PIGW, ZNF319, GRPEL1, SPRYD4, ZNF703, LSM10, LOC100128416, LINC00324, WDR12, MEX3B, ZFYVE21, IL4, MGC16275, POMGNT2, MED21,
ZNF564, NEU1, SH2D2A, CD300A, LOC729162, KLHL21, COPRS, CARD8-AS1, THNSL1, FEM1C, POLR3D, TMA16, CHAC2, ALG3, IFRD2, WDR47, BBS12, SWI5, MARS2, KBTBD6, LOC100287241, DNAJB1, NOB1, ZNF180, ZKSCAN4,
ZFY, PMEPA1, ZNF879, ZNF322P1, CCDC86, PUS1, PC, FGR, DDX20, SENP8, ZNF576, ZNF28, C11orf96, LOC100507237, KCNK5, SMYD5, POLR1A, LOC100507600, SOWAHA, ZNF786, GEMIN6, TIGD1, MRPL12, RBM28, STS,
ZNF582, ZNF426, ALG2, GIMAP2, LOC100129447, WDR5B, P2RX5, KLF10, PPRC1, LOC644656, PCDHB15, MSANTD2, ZNF416, BLOC1S4, POLR1C, KBTBD8, MIR4453HG, TIPARP, PCDHB14, NRAV, DNAJA1, NRARP, LETM2, ZFP2, MON1A,
FPGT, RAB38, DNAJC25, ZBTB9, HCCS, NOC3L, ICAM2, IPO4, ZNF239, FAM222A, YRDC, TFAP4, EPB41L5, ZNF607, LINC00029, CR2, METTL13, EARS2, ZNF436, FAM27C, DUSP2, LINC01120, IGHV1-69, CYFIP1, LINC00115,
HES5, UTP25, ZNF282, UFSP1, KICS2, PRR5, CHST15, MMACHC, ICOS, LRP4, LOC100290278, ZNF347, LOC100507486, FBXO31, NKIRAS1, LARS2, FAM220A, DENND4A, AVEN, MSANTD4, LOC100506234, ZNF670, CHI3L2, MLYCD, PARS2,
ZFP36, DHX37, MORC2, DNLZ, EXOSC5, ZNF324, LOC642533, PDIA5, TTC9C, CD27, RRS1, CD244, ZNF526, ZNRF2P1, ZNF200, SNHG3, THG1L

Down-regulated or lower (333):
A2ML1, AADACP1, ABCB4, ABCG5, ACKR4, ACSM5, ACTR3BP2, ADA2, ADAMDEC1, AFG1L, AGTR1, AKR1D1, ALDOAP2, ALPL, AMPH, AMY1A, ANKRD1, ANKRD36B, ANKRD55, APELA, APOH, ARHGAP18, ARRDC3, ASAP1-IT1, ASAP1-IT2,
ATF7IP2, BBOX1, BCAR4, BDKRB2, BOLL, C10orf126, C15orf32, C17orf78, C20ORF66, C9ORF38, CABP5, CACNB2, CATR1, CCDC80, CCL16, CCR1, CD200, CDHR3, CEACAM8, CLCA1, CLYBL-AS2, CNTD1, COL1A2, COX6A1P2, CRIPTO3,
CRPPA-AS1, CSN1S2AP, CST8, CT45A3, CXorf65, DAW1, DBIL5P2, DDX4, DEFA5, DEFB105A, DEFB107B, DEFB118, DEFB125, DEFB4A, DES, DGKG, DKFZP586B0319, DSC1, EDEM1, EFCAB5, EGOT, EMB, EPB41L3, EPSTI1, ERC2-IT1,
ERVW-1, FAM153B, FAM209B, FGF9, FKBP9, FLJ38773, FNBP1, FRRS1, GABRA1, GADL1, GAFA3, GARIN2, GCM1, GJA1, GKN2, GOLGA6L6, GPAT3, GPCPD1, GPR82, GRAMD2B, GRHL2, GUSBP15, GUSBP3, GZMH, H3-3B,
IAPP, IDNK, IL7, JAG1, JHY, KANK4, KCNJ6, KCNMA1, KCNMA1-AS1, KIAA0087, KIAA1659, KLRC1, KRT18, KRT24, KRTAP3-3, LCTL, LECT2, LEP, LHFPL5, LHFPL6, LIN28B, LINC00260, LINC00323, LINC00328, LINC00408,
LINC00529, LINC00616, LINC00622, LINC00632, LINC00690, LINC00862, LINC00937, LINC01121, LINC01213, LINC01255, LINC01553, LINC02909, LIPG, LOC100128729, LOC100128868, LOC100130429, LOC100131015, LOC100131541, LOC100131564, LOC100131581, LOC100132741, LOC100134822, LOC100190986, LOC100287529, LOC100288069,
LOC100289026, LOC100289550, LOC100505609, LOC100505649, LOC100505685, LOC100505709, LOC100505946, LOC100505956, LOC100505960, LOC100506076, LOC100506172, LOC100506318, LOC100506395, LOC100506418, LOC100506476, LOC100506497, LOC100506558, LOC100506718, LOC100506828, LOC100506856, LOC100506966, LOC100507140, LOC100507273, LOC100507279, LOC100508226,
LOC100652770, LOC100996286, LOC100996654, LOC101926975, LOC101926996, LOC101927735, LOC101927770, LOC101927815, LOC101928940, LOC101928988, LOC101929019, LOC101929488, LOC101929497, LOC101929526, LOC102723831, LOC114224, LOC151878, LOC158434, LOC283075, LOC283194, LOC284219, LOC284294, LOC285768, LOC340017, LOC340340,
LOC401433, LOC441259, LOC57399, LOC644450, LOC653513, LOC729978, LOC731932, LOC91548, LONRF2, LRGUK, LRRC17, LRRC4C, LRRIQ1, LUZP2, MEP1B, MGAM, MGC12488, MGC24103, MIR30C2, MYLK4, NAV2-IT1, NBEAP1, NBPF12, NEAT1, NRSN1,
NYAP2, OR2J3, OR5P3, OR9A1P, ORAI3, OTOR, OTX2-AS1, OVOL2, P2RY14, PA2G4P4, PALM2AKAP2, PAPSS2, PDXDC2P, PEG3-AS1, PIWIL1, PLCB4, PLSCR4, PMS2P4, PMS2P9, POLR2J4, PON1, POTEM, POU6F2, PRAMEF11, PRDM7,
PRICKLE2-AS3, PRINS, PRO2949, PROM1, PRTG, PSMA8, PTK2, PWAR5, QRFPR, RAB31, RALYL, RASGRP1, RBM14-RBM4, RGPD2, RGPD6, RIN2, RNF150, RPGRIP1, RPS2P45, SAMD5, SCN3B, SDC4, SERPINB13, SGPP2, SHISA2,
SHOC1, SIGLEC15, SIRPB2, SLC17A6, SLC19A3, SLC35F1, SLC6A14, SLC7A14, SMA4, SMG1P1, SMG1P2, SMG1P3, SMG1P5, SMIM21, SNORD8, SPANXA1, SPDYE1, SRGAP2, SRSF4, SSX1, SSX2B, SSX4, SSX7, STK31, SUSD5,
SUZ12, TAS2R4, TCF4, TDRD9, TEX15, TM4SF18, TMEM108-AS1, TMLHE-AS1, TNFAIP6, TPTE, TPTE2P6, TRIM43B, TRIM78P, TUFT1, UBE2Q2P16, UCHL1, UGT1A8, VANGL2, VMP1, VPS37A, WDR64, WFDC12, WIF1, WIPF3, XBP1,
XGY2, YAP1, ZBED5-AS1, ZMYND12, ZNF280B, ZNF479, ZNF521, ZNF532

Study: GSE29544
